Gene list: GSE162739_7_v_1_bap1_mouse
Species: Mus musculus (genes given as human orthologs)
Database: Harmonizome dataset RummaGEO Gene Perturbation Signatures
Description: bap1ko c91s dmso mouse embryonic stem cells sample type vs bap1 ko sample type mesc (RummaGEO, )
Study: GSE162739
Link: https://rummageo.com/term-search?q=GSE162739
Set type: gene perturbation
Association: gene-gene perturbation associations by differential expression of genes across RNA-seq samples from NCBI GEO
Measurement: gene expression by RNA-seq

Increased expression (809):
A4GALT, ABCA2, ABCA7, ABCB9, ABCC4, ABCC5, ABCD4, ABHD2, ABI2, ACER2, ACSBG2, ACSL4, ACTB, ACTG1, ADAM19, ADAM23, ADAM28, ADAMTS14, ADAMTSL4, ADARB2, ADCY5, ADD1, ADGRD1, ADGRF5, ADGRG1,
ADGRG6, ADGRL4, ADI1, ADNP, ADPRH, AFAP1, AFDN, AFF1, AGPAT1, AIM2, AKAP12, ALG11, ALG2, ALPK2, ALPL, AMT, ANGPT2, ANKDD1A, ANKRD52, AOX1, APBA3, APH1A, APLP2, APOBEC3H, APOC1,
APOC4, APOE, AQP7, ARC, ARF6, ARGLU1, ARHGAP21, ARHGAP44, ARHGEF12, ARID3A, ARID3B, ARL15, ARSA, ASB10, ASPA, ASPHD1, ATF7IP, ATP2B2, ATP5F1B, ATP5MC2, ATP5MC3, ATP6V0A1, ATP6V0C, ATP6V0E2, ATP7B,
ATXN2L, B3GALT2, B3GALT5, B3GNT5, B4GALT1, BAZ2A, BBS1, BDH2, BEX2, BICRA, BICRAL, BLTP1, BLVRB, BPNT1, BRPF3, C1orf159, C22orf15, C2CD2L, C6orf47, CA5A, CA5B, CACNG5, CADM1, CALCOCO1, CALR,
CAND2, CANX, CASTOR1, CBX5, CCDC107, CCDC141, CCDC171, CCDC8, CCDC82, CCHCR1, CCL21, CCN2, CD151, CD164, CD38, CD63, CD93, CDC42EP2, CDC42EP5, CDH13, CDH2, CDH3, CDHR1, CDKN1B, CDO1,
CDS2, CELSR1, CELSR3, CEP164, CERS2, CES5A, CFAP251, CFAP97D1, CFL1, CGNL1, CGREF1, CHEK2, CHIC1, CHPF2, CHRM4, CIC, CKB, CLCN5, CLCN6, CLCN7, CLDN10, CLDN4, CLDN6, CLMN, CLSTN1,
CNNM3, CNOT12, CNTN2, COL18A1, COL23A1, COL6A3, COTL1, COX4I1, COX6A1, CPLANE1, CPSF4L, CRKL, CRYBA1, CTHRC1, CTNND1, CTSA, CTSL, CUL7, CXADR, CXCL12, CYP20A1, CYP2U1, CYP51A1, DAG1, DCAF13,
DDB1, DDR1, DDX23, DDX6, DECR2, DELE1, DENND2C, DHCR7, DHTKD1, DLC1, DNALI1, DOCK6, DPP7, DPPA3, DPYSL2, DST, DUT, DYNLL1, EEF1A1, EEF1B2, EEF1G, EEF2, EEF2K, EHD1, ELMO1,
EMC1, ENPP1, EPB41L2, EPHX2, ERG28, ERP44, ESRP2, EZR, F11R, F2RL1, F7, FABP3, FADS1, FADS6, FAM43A, FAT1, FBLN1, FBXO10, FDFT1, FGD6, FGFR1, FGFR2, FHL1, FHL3, FLNA,
FLNB, FLNC, FMN1, FMR1NB, FN1, FNDC8, FOLR1, FOXH1, FREM2, FSCN1, FTH1, FURIN, FUT9, FXYD1, FXYD6, FZD7, FZR1, GABARAP, GAK, GAPDH, GARRE1, GDF15, GDF3, GIGYF1, GIT2,
GJA1, GJB3, GJB5, GLCCI1, GLI1, GLIPR1, GLIS3, GM2A, GNG3, GNL3L, GOT1L1, GPA33, GPAT3, GPBP1L1, GPR151, GPR179, GPRC5A, GPRC5C, GPX2, GRB10, GRB7, GRIK3, GRN, GTF3C1, GUCY1A2,
H1-4, H1-5, H2AC20, H2AC4, H3-3A, H3C1, H3C13, H6PD, HAX1, HECTD4, HES3, HEXA, HEXB, HEXD, HHAT, HHIP, HIP1, HK1, HMGA1, HMGCR, HMGXB4, HNMT, HNRNPA2B1, HNRNPH1, HNRNPL,
HOOK3, HSD17B14, HSF2, HSPB8, HSPG2, HYOU1, ICAM1, ID1, IDUA, IFI30, IGF2BP2, IGSF1, IGSF9B, IL6ST, INHBE, INPP5D, IPO8, IQGAP1, IRF1, IRX4, ITGB4, JARID2, JUP, KAT6A, KCNH8,
KCNK4, KCP, KDELR2, KDM6A, KHDC4, KIAA1217, KIF24, KIT, KLHL11, KLHL13, KLHL33, KMT2A, KRT19, LAMA5, LAMC1, LARGE2, LARP4, LAX1, LBR, LDHB, LDHD, LDLR, LENG9, LGALS1, LGR4,
LIMA1, LIN28A, LINGO3, LMAN2L, LMBRD2, LMTK2, LMX1B, LNPEP, LRCH4, LRP1, LRP2, LRRC15, LRRC25, LRRC8D, LRRN4, LSM12, LSM4, LY6E, LY75, LYPLA2, MACF1, MANSC4, MAP1B, MAPK8IP2, MARCHF6,
MARF1, MAS1, MBP, MCMDC2, MDC1, MDM4, MED18, MEST, MGA, MGAT5, MID1IP1, MIER2, MIF4GD, MIP, MITF, MMP25, MMRN2, MORC1, MOV10, MOXD1, MPG, MPLKIP, MS4A10, MS4A14, MS4A2,
MSI2, MSLN, MSN, MTNR1B, MTPN, MTSS1, MYADM, MYH9, MYO10, MYORG, MYRF, NAAA, NABP1, NBAS, NBEAL1, NCKAP1, NCOA3, NCSTN, NDUFAF5, NEO1, NEU3, NF2, NFKBIZ, NHERF2, NID1,
NID2, NLK, NLRC4, NLRP12, NMRK1, NNAT, NOCT, NODAL, NOPCHAP1, NOTCH1, NOTCH2, NOTUM, NOXO1, NPC1, NPC2, NPDC1, NPR1, NRK, NRP2, NSD1, NTN5, NUCKS1, NUCLEOLIN, NUP98, ODF2,
OOEP, OPN1SW, OR2H2, OSBPL8, P2RX3, P4HA1, P4HB, PADI3, PAGR1, PARM1, PARVG, PCBP4, PCDH12, PCDH19, PCDHA12, PCED1B, PCOLCE, PCSK1N, PDE4C, PDIA3, PDIA4, PDZD2, PDZD7, PECAM1, PELP1,
PFKP, PFN1, PGAM1, PGAP1, PGC, PGD, PGRMC1, PHLDB1, PIGL, PIGN, PIGT, PKD1, PKD2, PKD2L2, PKHD1, PKMYT1, PLAG1, PLAGL1, PLCD4, PLEC, PLEKHA4, PLEKHG2, PLET1, PLPPR3, PLSCR2,
PLTP, PLXNB2, PNPLA8, POF1B, POLH, POU6F1, PPCDC, PPIA, PPP1R15B, PPP1R18, PRAG1, PRDM5, PREX2, PRRC1, PRRC2C, PRRG4, PSAP, PSAT1, PSMB11, PTCH1, PTCH2, PTCRA, PTGR1, PTMA, PTMS,
R3HDM1, R3HDM4, RAB44, RABGAP1L, RABGGTA, RAPSN, RAVER1, RBIS, RBM14-RBM4, RBM47, RBMS2, RBMXL2, REEP6, RENBP, REXO5, RGCC, RHOA, RHPN2, RINL, RLIM, RMI2, RNASE12, RNASEK, RPL10, RPL10L,
RPL13, RPL17, RPL18, RPL27, RPL28, RPL32, RPL36, RPL39, RPL5, RPLP2, RPS10, RPS13, RPS15, RPS25, RPS27A, RPS28, RPS8, RRAGD, RREB1, RSRP1, RTL1, RTTN, S100A11, S1PR4, SACK1B,
SALL1, SAMD4B, SAP130, SARS1, SASH1, SCARB2, SCLY, SCPEP1, SDC4, SEC16A, SEC61A1, SEC61G, SEMA4B, SEMA4D, SEPTIN1, SERINC5, SERPIND1, SERPINF1, SF1, SFI1, SFMBT2, SFPQ, SGIP1, SH3RF2, SHARPIN,
SHC1, SHMT2, SIPA1L1, SIX4, SKIL, SLC12A4, SLC12A6, SLC12A7, SLC15A1, SLC17A8, SLC17A9, SLC1A4, SLC24A3, SLC24A5, SLC25A13, SLC25A23, SLC25A27, SLC26A1, SLC27A1, SLC27A2, SLC28A1, SLC2A1, SLC2A3, SLC2A9, SLC35F2,
SLC38A1, SLC38A2, SLC38A7, SLC39A4, SLC3A2, SLC40A1, SLC5A11, SLC68A1, SLC6A6, SLC7A1, SLC7A11, SLC7A7, SLC8A2, SLC8B1, SLC9A1, SLC9D1, SLF2, SLIT3, SLURP1, SLX4, SMARCC2, SMCO1, SMG7, SMIM40, SOAT1,
SOD1, SORBS3, SORCS2, SORT1, SOX21, SPACA6, SPAG1, SPARC, SPATA13, SPIB, SPTA1, SPTBN1, SPTBN2, SPTY2D1, SQLE, SQSTM1, SRCAP, SREBF2, SRGAP2, SRRM1, SRRM2, SRRM4, SRSF12, SSTR5, ST3GAL3,
STARD8, STAT2, STEAP2, STK10, STMN1, STMN2, STYXL2, SULF1, SUSD2, SYVN1, TAC4, TAF1D, TANGO2, TAOK2, TAPBP, TBC1D24, TCF20, TCF7L1, TCIRG1, TDRD12, TEAD1, TECR, TESK2, TET1, TEX14,
TFAP2C, TFCP2L1, TGFBR1, THBS2, TKT, TMBIM6, TMC3, TMEM131, TMEM131L, TMEM185B, TMEM202, TMEM217B, TMEM225, TMEM47, TMEM63B, TMEM82, TMEM94, TMPRSS5, TMTC3, TNFRSF10B, TNFRSF14, TNK1, TOM1L2, TOR4A, TP53,
TP53BP1, TP53INP2, TPCN1, TPI1, TPK1, TPP1, TPRA1, TRIM26, TRIM36, TRPM2, TRPM7, TSC2, TSHZ2, TSKU, TSPAN14, TSPAN31, TSPAN32, TSPAN8, TTN, TTYH2, TUBA1A, TUBA1B, TUBA1C, TUG1, TXNIP,
UBA1, UBAP1L, UBE4A, UBXN11, UBXN7, UCP2, UEVLD, UGGT1, UPF1, URGCP, USH1G, USP10, USP28, USP29, UTRN, VANGL1, VCAN, VDAC1, VEGFA, VEZT, VIL1, WAS, WASF3, WBP2, WDFY3,
WDR62, WDR76, WDR91, WFDC2, WLS, YBX2, YIPF3, YPEL5, YWHAE, YWHAG, YWHAZ, ZAR1, ZBTB7B, ZDHHC12, ZDHHC9, ZER1, ZFP36, ZFYVE26, ZIC2, ZNF202, ZNF296, ZNF335, ZNF385C, ZNF462, ZNF516,
ZNF518B, ZNF697, ZNF703, ZNF710, ZNFX1, ZNRF2, ZSCAN10, ZSCAN2, ZYG11A

Decreased expression (1296):
AAGAB, AASDHPPT, ABHD10, ABHD17C, ABHD6, ABRACL, ABRAXAS1, ACADM, ACADVL, ACAT1, ACOT9, ACP1, ACSM4, ACTR6, ADA, ADAP1, ADAT2, ADCY2, ADH5, ADK, ADRB2, ADSS2, AEN, AFG2A, AFG3L2,
AGFG1, AGK, AHCYL1, AIFM1, AIMP1, AK2, AK3, AK6, AK7, AKAP6, AKIP1, AKIRIN1, AKR1B1, AKR1E2, AKT1S1, ALG5, ALKBH3, ALYREF, AMER1, ANAPC15, ANAPC2, ANAPC4, ANGEL2, ANGPTL4, ANKRD37,
ANKRD66, ANXA1, ANXA3, ANXA5, AOPEP, AP3M1, APCDD1, APIP, APLF, APOO, APOOL, APTX, ARF3, ARFGAP2, ARG2, ARHGAP22, ARHGAP9, ARHGEF10L, ARL4A, ARL6, ARL6IP4, ARMC1, ARPC2, ARSB, ASB13,
ASDURF, ASF1A, ATF1, ATF3, ATG101, ATG3, ATG4A, ATG5, ATP23, ATP6V1D, ATPAF1, ATPAF2, ATRAID, AUH, AZGP1, B3GALNT1, B3GALT6, B9D1, BAG5, BAMBI, BBS12, BCAP29, BCAR3, BCKDHA, BCKDHB,
BDH1, BEND4, BID, BIN1, BLOC1S2, BLOC1S6, BLVRA, BMI1, BNIP3, BOK, BOLA3, BORCS7, BPGM, BRCC3, BRD7, BRIX1, BTBD1, BTF3L4, BTLA, BUD23, BUD31, BZW1, C12orf75, C15orf40, C1D,
C1orf174, C1orf52, C21orf91, C3orf80, C5orf63, C7orf25, C8orf88, C9orf72, C9orf85, CACNA1E, CACNA2D4, CACTIN, CALCA, CALM2, CAND1, CAPN10, CAPN7, CAPNS1, CAPSL, CAPZA1, CAPZA2, CATIP, CATSPERZ, CBFB, CBR4,
CBS, CCBE1, CCDC124, CCDC25, CCDC59, CCDC91, CCM2, CCNA2, CCNB1, CCNB2, CCNC, CCND2, CCNE1, CCNE2, CCNL1, CCS, CD302, CD320, CD3D, CD80, CDADC1, CDC123, CDC16, CDC42EP3, CDC5L,
CDCA5, CDCA7L, CDCA8, CDK1, CDK5RAP3, CDKN3, CDX2, CENPH, CENPK, CENPL, CENPQ, CENPS, CENPU, CEP15, CEP20, CEP44, CEP55, CEP57, CEP63, CEP70, CFAP36, CFAP418, CFDP1, CHAF1A, CHCHD4,
CHLSN, CHMP7, CHRAC1, CIAO2A, CIAO3, CIAPIN1, CIDEA, CIP2A, CKAP2, CLK4, CLMB, CLPX, CMSS1, CNBP, CNEP1R1, COA7, COG4, COG7, COIL, COLGALT1, COMMD1, COMMD2, COMMD3, COMMD4, COMMD6,
COPRS, COPS2, COPS5, COQ3, COQ7, COQ8A, COQ9, COX10, CPSF7, CRBN, CRCP, CREG2, CRIP2, CRK, CRLF3, CRY1, CRYM, CSF1R, CTBP1, CTNNB1, CTPS2, CTSC, CUL1, CUL5, CWC27,
CYB5A, CYRIB, CYTH2, CZIB, DAP3, DAPK1, DARS2, DAZL, DBX2, DCAF4, DCBLD1, DCLK3, DDAH1, DDIT4, DDX1, DDX10, DDX20, DDX25, DDX4, DDX41, DDX42, DDX52, DDX56, DECR1, DEF6,
DEK, DENND10, DENR, DEPDC7, DERA, DESI1, DGAT2, DHFR, DHODH, DHRS13, DHX32, DHX33, DHX40, DIABLO, DIS3, DIXDC1, DLAT, DNAJB11, DNAJC15, DNAJC2, DNAJC8, DNAJC9, DNMT3B, DNPH1, DNTTIP2,
DOK6, DPCD, DPH3, DPY19L3, DSCC1, DSTYK, DTD1, DTWD1, DUSP1, DUSP14, DUSP19, DUSP6, DYNLT3, DYRK3, DZANK1, E2F1, ECSCR, ECSIT, EED, EEF1AKMT1, EEF1AKMT2, EGFL6, EGFL7, EGLN2, EHD4,
EIF2A, EIF2B3, EIF2B5, EIF2S1, EIF3B, EIF3F, EIF3G, EIF3M, EIF5, EIF5A2, ELAC2, ELAVL1, ELOF1, EMC2, EMC6, EMG1, EMP1, ENOX1, ENTR1, ENY2, EPCAM, EPDR1, EPOP, EPRS1, ERGIC2,
ERH, ERI1, ESD, ESF1, ETAA1, ETF1, ETFA, ETFBKMT, ETFRF1, ETV1, ETV4, EVA1B, EWSR1, EXOSC1, EXOSC7, EXOSC8, EXOSC9, EXT2, FAM114A2, FAM174B, FAM185A, FAM216A, FAM32A, FAM76A, FAM91A1,
FANCB, FASTKD2, FBP1, FBXL5, FBXO21, FBXO8, FBXO9, FCF1, FDX2, FEZ1, FEZ2, FGFR1OP2, FIZ1, FKBP3, FLRT3, FOXF2, FOXG1, FOXRED1, FRAT2, FRG1, FUBP3, FUNDC1, FUNDC2, FYCO1, GABPB2,
GALK2, GALNT11, GAR1, GEMIN6, GET4, GFUS, GGCT, GGNBP2, GHITM, GINS1, GINS2, GIPC2, GLA, GLE1, GLMN, GLOD4, GLUD1, GMDS, GMNN, GMPPA, GNAI3, GNG2, GNL1, GNL2, GNL3,
GNPDA2, GNPNAT1, GOLPH3L, GORAB, GPBP1, GPR83, GPRASP3, GRAMD1C, GRK6, GRPEL1, GRSF1, GSTO1, GTF2H1, GTF2H3, GTF2H5, GTPBP10, GUCA1A, GUF1, GUK1, H3-3B, HACE1, HADHB, HARS1, HAUS1, HAUS3,
HAUS7, HBP1, HBS1L, HCCS, HCFC2, HDAC2, HDAC8, HDDC2, HEATR3, HEMK2, HEPACAM2, HES6, HEXIM1, HIBADH, HIF1A, HIGD1A, HILPDA, HMGA2, HMGB3, HMGN3, HMOX2, HNRNPH2, HNRNPU, HOOK1, HORMAD1,
HPF1, HSDL1, HSPA14, HSPA4, HSPBP1, HSPH1, HTATSF1, IARS2, ID3, IER2, IFRD1, IFT38, IFT74, IFTAP, IGF2BP3, IL12RB1, IL13RA1, IL17RA, IMPA1, IMPDH1, INHBA, INKA2, INSIG2, INTS8, IPO4,
IQCC, IRF2BPL, ISCA1, ITFG1, ITGB1BP1, ITM2A, ITPK1, IVNS1ABP, JKAMP, JMJD7, JTB, KAT2A, KCNC1, KCNJ2, KCNS1, KCNS3, KCTD5, KDELR3, KDM2B, KIF18A, KIF20B, KIF2C, KIFC3, KLF12, KLF4,
KLHL12, KLHL27, KLK8, KPNA2, KRT26, KRT8, LAGE3, LAMTOR2, LAMTOR4, LAMTOR5, LANCL1, LARP7, LEMD1, LGALS3, LHPP, LIAS, LIPT2, LMAN2, LMBR1L, LMNB1, LMO4, LOC107985101, LONRF1, LPIN2, LRP8,
LRRC34, LRRC40, LRRC42, LRRC47, LRRC59, LRRFIP1, LSM1, LSM6, LSM8, LTA4H, LTV1, LURAP1L, LY6G6C, LYAR, LYRM2, LYSET, LZIC, LZTFL1, M1AP, MAD2L1, MAEL, MAGOHB, MAL2, MAN1C1, MAOA,
MAP10, MAP1LC3A, MAPKAPK3, MARCHF5, MARCHF8, MARCKSL1, MASTL, MBIP, MCEE, MCRIP1, MCTS1, MDGA1, MDH1, ME2, MEAF6, MED10, MED17, MED30, MED31, MED4, MED6, MED7, MEIS2, METTL13, METTL6,
MFF, MGAT4A, MGMT, MIIP, MINPP1, MIS18BP1, MITD1, MIX23, MLF1, MLF2, MLLT10, MMP16, MNAT1, MNS1, MOB2, MOB4, MOCS2, MOSPD1, MOV10L1, MPHOSPH10, MPHOSPH6, MPZL1, MRGPRE, MRM1, MRM2,
MRM3, MRPL1, MRPL18, MRPL20, MRPL22, MRPL3, MRPL32, MRPL35, MRPL42, MRPL46, MRPL47, MRPL49, MRPL50, MRPL9, MRPS10, MRPS11, MRPS14, MRPS16, MRPS17, MRPS18C, MRPS30, MRPS33, MRPS9, MRRF, MSANTD3,
MSC, MSL3, MTARC2, MTCL3, MTERF2, MTFR1L, MTFR2, MTG1, MTHFS, MTMR14, MTRF1, MTX2, MYC, MYL4, MYO1F, MYOM3, NAA20, NAA50, NAE1, NAP1L4, NAPA, NAPSA, NCAM2, NDRG2, NDUFA9,
NDUFAF1, NDUFAF4, NDUFAF6, NDUFS1, NDUFV2, NECAP2, NEDD1, NEFH, NEK2, NELFB, NEMF, NFKB1, NFYB, NGB, NGDN, NGLY1, NIBAN2, NIF3L1, NIFK, NIP7, NIT2, NLE1, NMD3, NME6, NME7,
NMRAL1, NOAZFP, NOL8, NOP16, NOP9, NOSIP, NPBWR1, NPR3, NR0B1, NR3C1, NSA2, NSMCE1, NSMCE4A, NSRP1, NSUN2, NT5C3B, NT5E, NTAN1, NTPCR, NUBP1, NUBPL, NUDC, NUDT4, NUDT5, NUF2,
NUGGC, NUP37, NUP43, NUP62CL, NUP85, NUP93, NUSAP1, NXN, NXT2, NYAP2, OARD1, OAT, OBI1, ODR4, OFD1, OR8I2, ORC2, ORC4, ORMDL1, ORMDL2, OSGEPL1, OSTN, OTP, OTUD6B, P3H1,
P4HA3, PADI4, PAIP2, PALS2, PARK7, PARP2, PBDC1, PBK, PCLAF, PCMTD2, PCSK6, PDCD2, PDCL3, PDE12, PDE1A, PDF, PDIA5, PDK1, PDK3, PDP1, PDRG1, PDSS1, PDZD11, PECR, PENK,
PEX13, PEX5, PEX5L, PEX7, PGAM5, PGLYRP1, PGM3, PHAX, PHB2, PHLDA3, PHOSPHO2, PID1, PIGF, PIGP, PIM3, PIN1, PIN4, PITHD1, PITPNB, PKP2, PLAA, PLCB4, PLRG1, PMAIP1, PMPCA,
PNO1, PODN, POGLUT1, POLE3, POLR1C, POLR1F, POLR1H, POLR2D, POLR2G, POLR2H, POLR2M, POLR3D, POLR3G, POLR3H, POLR3K, PON2, POP4, PORCN, POT1, PPCS, PPIE, PPIH, PPIL4, PPP1CB, PPP2CB,
PPP2R1B, PPP2R5E, PPP4R2, PRADC1, PRELID2, PREX1, PRIM1, PRKAB1, PRKAG1, PRKCB, PRKRIP1, PRMT1, PRMT3, PRMT6, PRMT8, PRODH, PRPF31, PRPF38A, PRR5, PRXL2A, PSIP1, PSKH1, PSMA1, PSMA3, PSMA4,
PSMB10, PSMC3IP, PSMC6, PSMD1, PSMD10, PSMD12, PSMD13, PSMD3, PSMD4, PSMD6, PSMG1, PSPC1, PTCD3, PTER, PTGR2, PTP4A1, PTP4A3, PTPN1, PTPRO, PTRHD1, PTTG1, PUS1, PUS10, PUS3, PWP1,
PYCR3, PYURF, QRICH1, QTGAL, QTRT1, RAB11FIP5, RAB28, RAB2A, RAB35, RAB38, RAB3IP, RAB40C, RAB4A, RAB5A, RAB6A, RABEP1, RABEPK, RABGGTB, RACGAP1, RAD51AP1, RADX, RAE1, RAF1, RALA, RANBP17,
RANGRF, RAP1A, RAP1B, RARS1, RARS2, RBBP9, RBM17, RBM39, RBM45, RBM48, RBM7, RBP4, RCC2, RCHY1, RCN1, RCN2, RDH14, REC114, RERG, REXO2, REXO4, RFC4, RFTN1, RGS8, RHEB,
RHEBL1, RHOD, RHOT1, RIDA, RILPL2, RIOK2, RIPK3, RIPK4, RITA1, RLIG1, RMI1, RMP24, RNASEH1, RNASEL, RNASET2, RNF10, RNF13, RNF146, RNF152, RNF17, RNF181, RNF227, RNMT, RP9, RPA1,
RPA2, RPAP2, RPF2, RPGR, RPP14, RPP21, RPP30, RPP38, RPP40, RPS19BP1, RPS2, RRAS2, RRP36, RRS1, RSRC1, RSRC2, RTBDN, RTCA, RTCB, RWDD1, RXRB, RXYLT1, SAA4, SAC3D1, SANBR,
SAP30BP, SAPCD2, SAR1B, SARNP, SCCPDH, SCFD1, SCP2, SDC1, SDCBP, SDE2, SDHAF1, SDHAF3, SDHAF4, SDHD, SDR39U1, SEC11A, SEC22B, SELENOS, SEMA4A, SENP3, SEPHS2, SEPTIN7, SERBP1, SERPINB5, SETD3,
SGO1, SH3BGRL, SH3BGRL2, SH3GLB1, SH3YL1, SHCBP1, SHLD3, SHMT1, SHQ1, SIRAL1, SIRAL2, SIRT7, SKIC8, SLC25A15, SLC25A31, SLC25A32, SLC25A38, SLC25A46, SLC26A3, SLC31A2, SLC35B2, SLC35B3, SLC39A11, SLC41A3, SLC43A2,
SLC6A14, SLC6A15, SLC9B2, SLX9, SMAD7, SMARCA2, SMARCA5, SMARCAD1, SMARCE1, SMC2, SMIM10L1, SMIM10L2A, SMIM20, SMIM8, SMU1, SMYD2, SMYD3, SNAP25, SNAPC5, SNAPIN, SNIP1, SNRNP25, SNRPB2, SNUPN, SNW1,
SNX16, SNX24, SNX4, SNX6, SP3, SPATA17, SPATS2L, SPC25, SPG21, SPIC, SPINT1, SPOP, SPRY4, SRD5A3, SRI, SRP14, SRP9, SRSF11, SRSF4, SRSF6, SSB, SSBP1, SSNA1, ST3GAL4, STARD7,
STK31, STOML1, STPG3, STRA8, STRAP, STRIP1, STUB1, STX12, STX3, STXBP3, STXBP6, SUCLA2, SUGT1, SULT4A1, SULT6B1, SUMO1, SUPT4H1, SWI5, SYCE1, SYCE2, SYCP2, SYCP3, SYNDIG1, SYNGR1, TAF12,
TAF13, TAF1A, TAF1B, TAF9, TARDBP, TASP1, TAX1BP1, TBC1D10A, TBC1D10B, TBC1D15, TBCC, TCEAL8, TDG, TDP2, TEAD2, TEAD4, TENT2, TES, TEX11, TEX13B, TEX30, TFCP2, TFPT, TGFBI, TGIF2,
TGM1, THAP11, THEM4, THNSL1, THOC1, THOC3, THUMPD1, THUMPD2, THUMPD3, THYN1, TIMCC, TIMM10, TIMM21, TIMM29, TIMM44, TIMM8A, TIMM8B, TIPARP, TIPIN, TK1, TLR1, TMA16, TMED2, TMEM120B, TMEM126A,
TMEM126B, TMEM141, TMEM154, TMEM167A, TMEM18, TMEM183A, TMEM237, TMEM242, TMEM45A, TMEM70, TMPO, TMX1, TNFRSF11A, TNR, TOE1, TOMM40, TOMM5, TOMM70, TOR3A, TPMT, TRABD, TRAF4, TRAPPC13, TRAPPC2, TRDMT1,
TRH, TRIM16, TRIM37, TRIM41, TRIP13, TRMT10C, TRMT11, TRMT6, TRMT61A, TRNAU1AP, TRNT1, TSEN34, TSNAX, TSPAN12, TSPAN18, TTC1, TTC13, TTC14, TTC32, TTC33, TTC4, TTC5, TTC7B, TTK, TTYH3,
TUNAR, TUSC2, TUSC3, TVP23B, TXN2, TXNDC17, TXNDC5, TXNDC9, TYW5, UBA3, UBE2B, UBE2E2, UBE2E3, UBE2G2, UBE2J2, UBE2S, UBE2T, UBE2V2, UBE2Z, UBLCP1, UBQLN4, UBXN2B, UCHL3, UFD1, UFSP2,
UMPS, UNC119B, UNC50, UNG, UQCC1, UQCRC2, UROS, USP1, USP15, USP19, USP38, USP39, VAMP4, VAPB, VARS1, VCF2, VCPKMT, VEGFC, VHL, VIT, VMP1, VPS26B, VPS29, VPS36, VTI1B,
WASHC3, WBP1L, WDR12, WDR26, WDR4, WDR41, WDR43, WDR53, WDR55, WDR75, WNT5B, WSB1, XAB2, XKRX, XRCC6, XTBD1, YEATS4, YJU2, YTHDF1, YTHDF3, YWHAH, ZBTB2, ZBTB25, ZC4H2, ZCCHC10,
ZCCHC12, ZCCHC17, ZFAND1, ZFAND6, ZFYVE19, ZFYVE21, ZMAT5, ZNF184, ZNF239, ZNF281, ZNF32, ZNF593, ZNF639, ZNF711, ZNF771, ZNG1A, ZNHIT3, ZNHIT6, ZPR1, ZRSR2, ZSWIM7
